Elagolix sodium_NCI-H1792
Homo sapiens, Harmonizome dataset Tahoe Therapeutics Tahoe 100M Perturbation Atlas

Elagolix sodium perturbation in NCI-H1792 cell line (Tahoe Therapeutics)

Set type: drug perturbation
Association: gene-drug perturbation associations by differential expression of gene following drug perturbation
Measurement: gene expression by RNA-seq

Increased expression (100):
- SMAD3 (SMAD family member 3)
- AKAP12 (A-kinase anchoring protein 12)
- GRB10 (growth factor receptor bound protein 10)
- IGFBP3 (insulin like growth factor binding protein 3)
- CD44 (CD44 molecule (IN blood group))
- HIVEP2 (HIVEP zinc finger 2)
- ABTB2 (ankyrin repeat and BTB domain containing 2)
- FTH1 (ferritin heavy chain 1)
- MYC (MYC proto-oncogene, bHLH transcription factor)
- NTN4 (netrin 4)
- LOC112694756 (uncharaterized LOC112694756)
- SIPA1L1 (signal induced proliferation associated 1 like 1)
- LOXL2 (lysyl oxidase like 2)
- EEF2 (eukaryotic translation elongation factor 2)
- SLC6A6 (solute carrier family 6 member 6)
- TGM2 (transglutaminase 2)
- HNRNPA1 (heterogeneous nuclear ribonucleoprotein A1)
- GFPT2 (glutamine--fructose-6-phosphate transaminase 2)
- AADAC (arylacetamide deacetylase)
- ECE1 (endothelin converting enzyme 1)
- MYO10 (myosin X)
- NAV2 (neuron navigator 2)
- VEGFA (vascular endothelial growth factor A)
- SHB (SH2 domain containing adaptor protein B)
- SRRM2 (serine/arginine repetitive matrix 2)
- NEDD4L (NEDD4 like E3 ubiquitin protein ligase)
- MYH9 (myosin heavy chain 9)
- PPFIBP1 (PPFIB scaffold protein 1)
- PCBP2 (poly(rC) binding protein 2)
- RFFL (ring finger and FYVE like domain containing E3 ubiquitin protein ligase)
- KSR1 (kinase suppressor of ras 1)
- ITGA2 (integrin subunit alpha 2)
- PKM (pyruvate kinase M1/2)
- SEPTIN9 (septin 9)
- APLP2 (amyloid beta precursor like protein 2)
- BIRC3 (baculoviral IAP repeat containing 3)
- CEP250 (centrosomal protein 250)
- SERPINE1 (serpin family E member 1)
- BNIP3 (BCL2 interacting protein 3)
- ERO1A (endoplasmic reticulum oxidoreductase 1 alpha)
- SOD2 (superoxide dismutase 2)
- LDHA (lactate dehydrogenase A)
- TNIP1 (TNFAIP3 interacting protein 1)
- ARHGAP26 (Rho GTPase activating protein 26)
- PPP1R15A (protein phosphatase 1 regulatory subunit 15A)
- ITGB1 (integrin subunit beta 1)
- BACE2 (beta-secretase 2)
- LAMC1 (laminin subunit gamma 1)
- MCL1 (MCL1 apoptosis regulator, BCL2 family member)
- ZMIZ1 (zinc finger MIZ-type containing 1)
- PLEC (plectin)
- NFAT5 (nuclear factor of activated T cells 5)
- MAP4K4 (mitogen-activated protein kinase kinase kinase kinase 4)
- CDCP1 (CUB domain containing protein 1)
- RUNX1 (RUNX family transcription factor 1)
- HSPA8 (heat shock protein family A (Hsp70) member 8)
- SQSTM1 (sequestosome 1)
- WLS (Wnt ligand secretion mediator)
- BPTF (bromodomain PHD finger transcription factor)
- TPR (translocated promoter region, nuclear basket protein)
- PABPC1 (poly(A) binding protein cytoplasmic 1)
- GPRC5A (G protein-coupled receptor class C group 5 member A)
- TFPI (tissue factor pathway inhibitor)
- LHFPL2 (LHFPL tetraspan subfamily member 2)
- RNF213 (ring finger protein 213)
- LOC102724023 (glutamine amidotransferase class 1 domain containing 3B)
- ATP2B4 (ATPase plasma membrane Ca2+ transporting 4)
- SLC38A2 (solute carrier family 38 member 2)
- ANXA2 (annexin A2)
- ENO1 (enolase 1)
- RHCG (Rh family C glycoprotein)
- ANGPTL4 (angiopoietin like 4)
- SLIT2 (slit guidance ligand 2)
- EIF4H (eukaryotic translation initiation factor 4H)
- MAST4 (microtubule associated serine/threonine kinase family member 4)
- SLC4A7 (solute carrier family 4 member 7)
- EIF2AK2 (eukaryotic translation initiation factor 2 alpha kinase 2)
- FLNA (filamin A)
- DCBLD2 (discoidin, CUB and LCCL domain containing 2)
- IL6ST (interleukin 6 cytokine family signal transducer)
- NDRG1 (N-myc downstream regulated 1)
- SERPINB9 (serpin family B member 9)
- HUWE1 (HECT, UBA and WWE domain containing E3 ubiquitin protein ligase 1)
- HSP90AB1 (heat shock protein 90 alpha family class B member 1)
- UTRN (utrophin)
- NHS (NHS actin remodeling regulator)
- ATP2B1 (ATPase plasma membrane Ca2+ transporting 1)
- ACTN4 (actinin alpha 4)
- EDIL3 (EGF like and discoidin domains 3)
- BHLHE40 (basic helix-loop-helix family member e40)
- VDAC1 (voltage dependent anion channel 1)
- BRD2 (bromodomain containing 2)
- ZC3HAV1 (zinc finger CCCH-type containing, antiviral 1)
- CCSER1 (coiled-coil serine rich protein 1)
- PLIN2 (perilipin 2)
- TGFB1 (transforming growth factor beta 1)
- UBASH3B (ubiquitin associated and SH3 domain containing B)
- ZBTB38 (zinc finger and BTB domain containing 38)
- PITPNC1 (phosphatidylinositol transfer protein cytoplasmic 1)
- EXT1 (exostosin glycosyltransferase 1)

Decreased expression (100):
TMSB10 PDE4D SDK1 DPYD APBB2 NAMPT USP34 CDH13 ITPR1 FTL RBM39 GPC6 TAS2R14 PTPN12 MEF2A NRG1 PTMA TPT1 RAI14 TIMP1 CAMK1D GLCCI1 AGAP1 RAB1A S100A6
ZNF804A RPL35A HSPA5 OXR1 LRMDA AK1 WSB1 OSMR ADAMTS6 RABGEF1 JARID2 ABCA1 ANK3 KMT2C GAPDH ELL2 CDK14 SUPT3H KCNMA1 MTSS1 HMGA2 RPS21 ZEB2 COL7A1 TANC2
TMSB4X LTBP1 SETD5 NUMB ASH1L RPS19 NPC1 TFPI2 SLC41A2 CXCL8 PTGS2 RASSF8 PSD3 PRRX1 TRPS1 UBR5 CCDC91 CACNA2D3 TRIO ANKRD11 MAGI2 CFAP20DC IFI16 STAT1 ANKRD12
TRPC4AP NAP1L1 NPAS2 ITGBL1 UBE2E2 PGK1 TMEM165 ESYT2 TMTC1 MECOM DIAPH2 VIM RALA RPLP2 RPLP1 CNOT2 RICTOR NAV3 ENOSF1 SCAPER RPL34 SYT1 NF1 DLG1 PAPPA
